Organism: Homo sapiens
Source: Enrichr library LINCS L1000 Chem Pert
Set type: genes differentially expressed after treatment with a drug or compound
Resource: https://clue.io/

Up-regulated or higher (50):
- LMO3 (LIM domain only 3)
- DNAJC12 (DnaJ heat shock protein family (Hsp40) member C12)
- HLA-DQA1 (major histocompatibility complex, class II, DQ alpha 1)
- AKR1C1 (aldo-keto reductase family 1 member C1)
- AKR1C2 (aldo-keto reductase family 1 member C2)
- FBLN1 (fibulin 1)
- PTGDS (prostaglandin D2 synthase)
- FABP4 (fatty acid binding protein 4)
- LYZ (lysozyme)
- EIF5A (eukaryotic translation initiation factor 5A)
- FGFR3 (fibroblast growth factor receptor 3)
- DCN (decorin)
- MTUS1 (microtubule associated scaffold protein 1)
- ITM2A (integral membrane protein 2A)
- COL3A1 (collagen type III alpha 1 chain)
- CFD (complement factor D)
- PSMF1 (proteasome inhibitor subunit 1)
- EPCAM (epithelial cell adhesion molecule)
- SPARCL1 (SPARC like 1)
- CPD (carboxypeptidase D)
- ALDH5A1 (aldehyde dehydrogenase 5 family member A1)
- PON2 (paraoxonase 2)
- S100P (S100 calcium binding protein P)
- MAOA (monoamine oxidase A)
- MMP12 (matrix metallopeptidase 12)
- HGF (hepatocyte growth factor)
- CEACAM6 (CEA cell adhesion molecule 6)
- PON3 (paraoxonase 3)
- CIB1 (calcium and integrin binding 1)
- ASPN (asporin)
- NGRN (neugrin, neurite outgrowth associated)
- CAV2 (caveolin 2)
- A2M (alpha-2-macroglobulin)
- ADGRF5 (adhesion G protein-coupled receptor F5)
- BCHE (butyrylcholinesterase)
- SCD (stearoyl-CoA desaturase)
- IDH2 (isocitrate dehydrogenase (NADP(+)) 2)
- HPSE (heparanase)
- ANXA10 (annexin A10)
- ADRB2 (adrenoceptor beta 2)
- CYB5A (cytochrome b5 type A)
- TFPI2 (tissue factor pathway inhibitor 2)
- MMP9 (matrix metallopeptidase 9)
- RGCC (regulator of cell cycle)
- PROS1 (protein S)
- ASNS (asparagine synthetase (glutamine-hydrolyzing))
- BPHL (biphenyl hydrolase like)
- NQO2 (N-ribosyldihydronicotinamide:quinone dehydrogenase 2)
- VWF (von Willebrand factor)
- GUCY1B1 (guanylate cyclase 1 soluble subunit beta 1)

Down-regulated or lower (69):
NRIP1, RPLP2, NUP62, ADM, IER5, DUSP6, MAT2A, JUN, GADD45A, LOC100505650, SERTAD2, FOXG1, NFIL3, TFAP2C, TIPARP, SPRY2, EIF5, MCL1, SMAGP, BHLHE40, TGFBR3, IER3, IRS2, MAFF, ZFP36L2,
BTG1, NOTCH2, DDIT4, MYC, RPL27A, HMGA2, SLC5A3, EMX2, SNRPE, CEBPB, RNMT, CDC42EP4, ETV5, SACS, ZFAND5, ARL4C, VGLL4, EIF5A, CDC25A, PDGFA, WEE1, DUSP5, AKR1B1, SATB2, SCGB2A2,
LDLR, HOXA5, INAVA, NR3C1, CXCL8, XBP1, FOSL1, DNAJB1, CXCL14, HERPUD1, TNC, BAMBI, YBX3, KRT15, TLR4, CCNF, DDX3Y, HMOX1, HOXA10

Set: LJP006 HS578T 3H-BMS-345541-10
